Organism: Homo sapiens
Source: Enrichr library LINCS L1000 Chem Pert
Set type: genes differentially expressed after treatment with a drug or compound
Resource: https://clue.io/

Up-regulated or higher (148):
AAMDC, ABCC3, ADGRF5, ADGRG2, ADH1B, AGT, AKR1C1, AKR1C3, ALDOC, APOC1, AREG, ARHGAP29, ASMTL, ATG2A, BAMBI, BCL6, BLVRB, BTG1, CA2, CAMK2N1, CCDC85B, CCNG2, CD36, CEBPB, CELF1,
CEMIP, CES1, CHST15, CLNS1A, CPD, CXADR, CYFIP2, DDIT4, DNAJC12, DNAJC6, EDNRB, EFHD1, EIF5B, EPB41L2, EPHX1, ETV5, F12, FADS1, FADS3, FCGBP, FOXO4, FYN, G6PD, GDF15, GLRX,
GMCL1, GRK5, H1-2, HEBP1, HECA, HEY1, HOOK2, HOXA5, HS2ST1, IGHM, IL13RA2, IRF8, IRS1, JAK1, JARID2, KIAA0040, KLHL24, LBH, LGMN, LIPA, LTA4H, MALT1, MAN2B1, MAOB, MAPRE2,
MEF2C, METRN, MKNK2, MTUS1, MXI1, MYO1B, NEBL, NFIL3, NHERF1, NME7, NOSIP, NR2F2, OAT, OPN3, OSR2, PCDH9, PDCD4, PEG10, PFKFB3, PLA2G15, PLAAT3, PLAC8, PLIN2, POLD4, POLG2,
POLR1D, PRAF2, PRKAR2B, PRR7, PSPH, RAB11FIP1, RAB26, RB1CC1, RBKS, RGS10, RGS2, RNF103, RNF167, RPS21, RPS4Y1, RPS6KA1, RTN2, RTN3, RUBCNL, SELENOP, SEPHS2, SKAP2, SLC1A1, SLC5A6, SLC67A1,
SPATA2L, SPIB, SRD5A1, STOM, TCTA, TFF1, TGFB1, TIMP3, TIPARP, TKT, TM7SF2, TPD52, TPD52L1, TRAPPC6A, TRIM2, TSPAN13, TUBB2B, TXNRD1, UCP2, VAT1, VWA5A, WFS1, ZBTB18

Down-regulated or lower (153):
AGA, DCTD, PLTP, TSPAN1, MTHFD2, TUSC3, KRT14, CBR3, ZMYND11, ABL1, DSG3, APOBEC3A, MSL1, KRT6B, FOSL1, MYL9, TGFB1I1, LOXL1, KRT5, PTX3, KCNE4, KRT16, LY6D, TUBB, TRAF1,
WSB2, PLBD1, GSTP1, TPM1, DCLK1, AUTS2, TRIM29, CST3, NBN, IL1RN, GBE1, C6orf62, STAT6, CD58, EYA2, AK4, SUMO3, ADIRF, WFDC2, QPCT, HMGB2, COMT, HERC6, FIS1, HDGFL3,
PTGIS, ADI1, S100A2, SFRP1, OAS2, YWHAE, P4HTM, GRB10, TLCD3A, TACSTD2, FOLR1, MXRA5, LOX, COL6A1, KEAP1, MANSC1, RCN1, TFDP1, CXCL10, CALB1, VCAM1, SORBS3, MDK, FOXM1, NDUFB2,
CNPY2, HACD1, ZNF185, KLK11, FKBP11, RGS4, HBB, TM4SF1, KLK10, MARCKS, IGFBP7, DLK1, PDGFC, BASP1, ECPAS, KRT13, IGFBP6, TNFAIP2, APOBEC3B, SPRY2, TYMS, IGKC, TUBB4B, FGFBP1, PPIF,
CCNB2, SLC35F2, EIF5, XIST, CXCL11, KRT17, LRRC41, XBP1, MSRA, SEMA3C, ZWINT, NNT, NETO2, CKAP4, CFLAR, IRAK1, NSMAF, FBN1, ACAA1, COL5A2, COPS7A, SPRR3, HOPX, GSAP, CCL2,
RNH1, POLE2, SLPI, PGM1, OAS1, NIBAN1, PVALB, KRT6A, SELE, CRELD2, ECT2, IVL, MOK, IARS2, TMEM47, EFS, OAS3, CNDP2, HDDC2, DPYSL3, NFKBIA, MICALL1, FGFR3, COL6A2, SYNCRIP,
KLF4, SPRR1A, MCM5

Gene set: LJP008 HA1E 24H-belinostat-3.33
